CPC006 SKM1 6H-BRD-K15563106-177.6
Homo sapiens, Enrichr library LINCS L1000 Chem Pert

Set type: genes differentially expressed after treatment with a drug or compound
Resource: https://clue.io/

Up-regulated or higher (114):
- NPAS2 (neuronal PAS domain protein 2)
- METTL4 (methyltransferase 4, N6-adenosine)
- IFNA2 (interferon alpha 2)
- HUS1 (HUS1 checkpoint clamp component)
- P2RY2 (purinergic receptor P2Y2)
- NOX4 (NADPH oxidase 4)
- CCDC6 (coiled-coil domain containing 6)
- WSB2 (WD repeat and SOCS box containing 2)
- CMAS (cytidine monophosphate N-acetylneuraminic acid synthetase)
- CDC14A (cell division cycle 14A)
- ARID5B (AT-rich interaction domain 5B)
- FERMT2 (FERM domain containing kindlin 2)
- EIF1AX (eukaryotic translation initiation factor 1A X-linked)
- EPS8L1 (EPS8 signaling adaptor L1)
- ACKR4 (atypical chemokine receptor 4)
- PGRMC1 (progesterone receptor membrane component 1)
- TRIM13 (tripartite motif containing 13)
- ATXN1 (ataxin 1)
- NRXN2 (neurexin 2)
- CYLD (CYLD lysine 63 deubiquitinase)
- CASKIN2 (CASK interacting protein 2)
- CENPN (centromere protein N)
- IKZF1 (IKAROS family zinc finger 1)
- UBE2C (ubiquitin conjugating enzyme E2 C)
- GYG2 (glycogenin 2)
- BAX (BCL2 associated X, apoptosis regulator)
- RTN3 (reticulon 3)
- ADH5 (alcohol dehydrogenase 5 (class III), chi polypeptide)
- ENPP1 (ectonucleotide pyrophosphatase/phosphodiesterase 1)
- PTK2B (protein tyrosine kinase 2 beta)
- ALG8 (ALG8 alpha-1,3-glucosyltransferase)
- AKAP13 (A-kinase anchoring protein 13)
- DKFZP434A062 (uncharacterized LOC26102)
- PTPRJ (protein tyrosine phosphatase receptor type J)
- GBP2 (guanylate binding protein 2)
- CCDC85B (coiled-coil domain containing 85B)
- CDC14B (cell division cycle 14B)
- NOS3 (nitric oxide synthase 3)
- ARID1A (AT-rich interaction domain 1A)
- DLEC1 (DLEC1 cilia and flagella associated protein)
- GGCX (gamma-glutamyl carboxylase)
- KCND3 (potassium voltage-gated channel subfamily D member 3)
- KIF5C (kinesin family member 5C)
- NR3C1 (nuclear receptor subfamily 3 group C member 1)
- CDH3 (cadherin 3)
- ADD3 (adducin 3)
- LRBA (LPS responsive beige-like anchor protein)
- GYS1 (glycogen synthase 1)
- ITGB3 (integrin subunit beta 3)
- CCL17 (C-C motif chemokine ligand 17)
- NOC2L (NOC2 like nucleolar associated transcriptional repressor)
- NPRL3 (NPR3 like, GATOR1 complex subunit)
- DNTTIP2 (deoxynucleotidyltransferase terminal interacting protein 2)
- WNT7A (Wnt family member 7A)
- EDA (ectodysplasin A)
- RPAP1 (RNA polymerase II associated protein 1)
- ASCC1 (activating signal cointegrator 1 complex subunit 1)
- ARFGAP1 (ARF GTPase activating protein 1)
- CAPRIN1 (cell cycle associated protein 1)
- CCL25 (C-C motif chemokine ligand 25)
- ATP2B1 (ATPase plasma membrane Ca2+ transporting 1)
- ITGA8 (integrin subunit alpha 8)
- C5 (complement C5)
- ASRGL1 (asparaginase and isoaspartyl peptidase 1)
- C2CD2L (C2CD2 like)
- AP2S1 (adaptor related protein complex 2 subunit sigma 1)
- CTF1 (cardiotrophin 1)
- MAIP1 (matrix AAA peptidase interacting protein 1)
- HLTF (helicase like transcription factor)
- STX1A (syntaxin 1A)
- UBQLN2 (ubiquilin 2)
- BTF3P11 (basic transcription factor 3 pseudogene 11)
- DICER1 (dicer 1, ribonuclease III)
- FBXO9 (F-box protein 9)
- IDH3A (isocitrate dehydrogenase (NAD(+)) 3 catalytic subunit alpha)
- SOX11 (SRY-box transcription factor 11)
- CDHR1 (cadherin related family member 1)
- DRD2 (dopamine receptor D2)
- EI24 (EI24 autophagy associated transmembrane protein)
- ASS1 (argininosuccinate synthase 1)
- IFT81 (intraflagellar transport 81)
- HUNK (hormonally up-regulated Neu-associated kinase)
- HOMER2 (homer scaffold protein 2)
- PKLR (pyruvate kinase L/R)
- ABCC6 (ATP binding cassette subfamily C member 6)
- AAK1 (AP2 associated kinase 1)
- TBC1D1 (TBC1 domain family member 1)
- CCL18 (C-C motif chemokine ligand 18)
- DDX19A (DEAD-box helicase 19A)
- ST3GAL6 (ST3 beta-galactoside alpha-2,3-sialyltransferase 6)
- ATP6V1E1 (ATPase H+ transporting V1 subunit E1)
- STUM (stum, mechanosensory transduction mediator homolog)
- ANXA2P1 (annexin A2 pseudogene 1)
- NALF2 (NALCN channel auxiliary factor 2)
- RBCK1 (RANBP2-type and C3HC4-type zinc finger containing 1)
- PCK2 (phosphoenolpyruvate carboxykinase 2, mitochondrial)
- INHBE (inhibin subunit beta E)
- ADAM28 (ADAM metallopeptidase domain 28)
- EPOR (erythropoietin receptor)
- DCAF10 (DDB1 and CUL4 associated factor 10)
- CA14 (carbonic anhydrase 14)
- CEP104 (centrosomal protein 104)
- PNLIPRP2 (pancreatic lipase related protein 2 (gene/pseudogene))
- P2RY14 (purinergic receptor P2Y14)
- GJB3 (gap junction protein beta 3)
- XK (X-linked Kx blood group antigen, Kell and VPS13A binding protein)
- C2CD5 (C2 calcium dependent domain containing 5)
- REEP4 (receptor accessory protein 4)
- ERLIN1 (ER lipid raft associated 1)
- ABCC8 (ATP binding cassette subfamily C member 8)
- FER (FER tyrosine kinase)
- ACAA2 (acetyl-CoA acyltransferase 2)
- ALPG (alkaline phosphatase, germ cell)
- LOC100170939

Down-regulated or lower (70):
- GRN (granulin precursor)
- ARID3B (AT-rich interaction domain 3B)
- DNAJC1 (DnaJ heat shock protein family (Hsp40) member C1)
- CNPY2 (canopy FGF signaling regulator 2)
- CDC16 (cell division cycle 16)
- SNTB2 (syntrophin beta 2)
- ACAA1 (acetyl-CoA acyltransferase 1)
- NMRK1 (nicotinamide riboside kinase 1)
- NQO2 (N-ribosyldihydronicotinamide:quinone dehydrogenase 2)
- NPR2 (natriuretic peptide receptor 2)
- PRCP (prolylcarboxypeptidase)
- KCNJ12 (potassium inwardly rectifying channel subfamily J member 12)
- LPGAT1 (lysophosphatidylglycerol acyltransferase 1)
- COG7 (component of oligomeric golgi complex 7)
- CADM4 (cell adhesion molecule 4)
- NRIP3 (nuclear receptor interacting protein 3)
- CIAPIN1 (cytokine induced apoptosis inhibitor 1)
- ADA (adenosine deaminase)
- CPNE6 (copine 6)
- C6orf62 (chromosome 6 open reading frame 62)
- SEC61A2 (SEC61 translocon subunit alpha 2)
- HPCAL1 (hippocalcin like 1)
- DDAH1 (dimethylarginine dimethylaminohydrolase 1)
- CEP97 (centrosomal protein 97)
- CCL8 (C-C motif chemokine ligand 8)
- ANK2 (ankyrin 2)
- PIK3C3 (phosphatidylinositol 3-kinase catalytic subunit type 3)
- IGF2R (insulin like growth factor 2 receptor)
- BABAM2 (BRISC and BRCA1 A complex member 2)
- ICAM3 (intercellular adhesion molecule 3)
- APBA1 (amyloid beta precursor protein binding family A member 1)
- PGRMC1 (progesterone receptor membrane component 1)
- RBFOX1 (RNA binding fox-1 homolog 1)
- ZSCAN2 (zinc finger and SCAN domain containing 2)
- C11orf71 (chromosome 11 open reading frame 71)
- ZSCAN18 (zinc finger and SCAN domain containing 18)
- ARMCX6 (armadillo repeat containing X-linked 6)
- LOC100499177
- EPB41L2 (erythrocyte membrane protein band 4.1 like 2)
- FAM50A (family with sequence similarity 50 member A)
- COPB2 (coat protein complex I subunit beta 2)
- FOXN2 (forkhead box N2)
- OXCT1 (3-oxoacid CoA-transferase 1)
- CDC42 (cell division cycle 42)
- BAG3 (BAG cochaperone 3)
- DCAF6 (DDB1 and CUL4 associated factor 6)
- CEP135 (centrosomal protein 135)
- GATA3 (GATA binding protein 3)
- ANO10 (anoctamin 10)
- USP22 (ubiquitin specific peptidase 22)
- LDB3 (LIM domain binding 3)
- CHMP6 (charged multivesicular body protein 6)
- ARHGEF16 (Rho guanine nucleotide exchange factor 16)
- PCM1 (pericentriolar material 1)
- IGHM (immunoglobulin heavy constant mu)
- SMNDC1 (survival motor neuron domain containing 1)
- CCDC25 (coiled-coil domain containing 25)
- ZNF451 (zinc finger protein 451)
- ALCAM (activated leukocyte cell adhesion molecule)
- RNMT (RNA guanine-7 methyltransferase)
- IQGAP1 (IQ motif containing GTPase activating protein 1)
- IL13RA1 (interleukin 13 receptor subunit alpha 1)
- DHX9 (DExH-box helicase 9)
- RFX5 (regulatory factor X5)
- FKBP1A (FKBP prolyl isomerase 1A)
- CCDC59 (coiled-coil domain containing 59)
- MYO10 (myosin X)
- RIMS2 (regulating synaptic membrane exocytosis 2)
- ATF4 (activating transcription factor 4)
- CACNA1C (calcium voltage-gated channel subunit alpha1 C)
